LJP007 MCF7 24H-OSI-930-10
Homo sapiens, Enrichr library LINCS L1000 Chem Pert

Set type: genes differentially expressed after treatment with a drug or compound
Resource: https://clue.io/

Up-regulated or higher (54):
- ACSL1 (acyl-CoA synthetase long chain family member 1)
- ADM (adrenomedullin)
- BEX1 (brain expressed X-linked 1)
- CAMK2N1 (calcium/calmodulin dependent protein kinase II inhibitor 1)
- CEACAM6 (CEA cell adhesion molecule 6)
- CFD (complement factor D)
- CHGB (chromogranin B)
- CNPY3 (canopy FGF signaling regulator 3)
- COL11A1 (collagen type XI alpha 1 chain)
- CRISPLD2 (cysteine rich secretory protein LCCL domain containing 2)
- CSTA (cystatin A)
- CYB5A (cytochrome b5 type A)
- CYP1B1 (cytochrome P450 family 1 subfamily B member 1)
- DDIT4 (DNA damage inducible transcript 4)
- DEPP1 (DEPP autophagy regulator 1)
- DUSP4 (dual specificity phosphatase 4)
- DUSP5 (dual specificity phosphatase 5)
- EEF1D (eukaryotic translation elongation factor 1 delta)
- EIF4EBP1 (eukaryotic translation initiation factor 4E binding protein 1)
- FAM107A (family with sequence similarity 107 member A)
- FHOD3 (formin homology 2 domain containing 3)
- FOLR1 (folate receptor alpha)
- FZD7 (frizzled class receptor 7)
- GAL (galanin and GMAP prepropeptide)
- GPX3 (glutathione peroxidase 3)
- GSE1 (Gse1 coiled-coil protein)
- IGKC (immunoglobulin kappa constant)
- KLF6 (KLF transcription factor 6)
- KLF9 (KLF transcription factor 9)
- MAP1B (microtubule associated protein 1B)
- MYLK (myosin light chain kinase)
- NRIP1 (nuclear receptor interacting protein 1)
- NVL (nuclear VCP like)
- OAT (ornithine aminotransferase)
- PCSK1N (proprotein convertase subtilisin/kexin type 1 inhibitor)
- PHGDH (phosphoglycerate dehydrogenase)
- PIP (prolactin induced protein)
- PLP2 (proteolipid protein 2)
- QDPR (quinoid dihydropteridine reductase)
- RPL27A (ribosomal protein L27a)
- RPL37A (ribosomal protein L37a)
- RPL38 (ribosomal protein L38)
- RPS11 (ribosomal protein S11)
- SCGB2A2 (secretoglobin family 2A member 2)
- SFRP1 (secreted frizzled related protein 1)
- SFRP4 (secreted frizzled related protein 4)
- SMAD3 (SMAD family member 3)
- SPRED2 (sprouty related EVH1 domain containing 2)
- SRPX (sushi repeat containing protein X-linked)
- TPM2 (tropomyosin 2)
- TXN (thioredoxin)
- UCHL1 (ubiquitin C-terminal hydrolase L1)
- XIST (X inactive specific transcript)
- ZBTB20 (zinc finger and BTB domain containing 20)

Down-regulated or lower (19):
- HLA-DQA1 (major histocompatibility complex, class II, DQ alpha 1)
- ISOC1 (isochorismatase domain containing 1)
- TMEM87A (transmembrane protein 87A)
- MAGEA12 (MAGE family member A12)
- COL3A1 (collagen type III alpha 1 chain)
- AMIGO2 (adhesion molecule with Ig like domain 2)
- ARHGDIB (Rho GDP dissociation inhibitor beta)
- ITM2A (integral membrane protein 2A)
- RGS5 (regulator of G protein signaling 5)
- ANK3 (ankyrin 3)
- CX3CR1 (C-X3-C motif chemokine receptor 1)
- MAGEA3 (MAGE family member A3)
- SNX10 (sorting nexin 10)
- COL9A3 (collagen type IX alpha 3 chain)
- DARS1 (aspartyl-tRNA synthetase 1)
- ARMCX6 (armadillo repeat containing X-linked 6)
- SERPINA1 (serpin family A member 1)
- TOX (thymocyte selection associated high mobility group box)
- MAGEA6 (MAGE family member A6)
